Gene set: CPC008 A375 6H-BRD-K91449330-10.0
Species: Homo sapiens
Database: Enrichr library LINCS L1000 Chem Pert
Set type: genes differentially expressed after treatment with a drug or compound
Resource: https://clue.io/

Up-regulated or higher (41):
- CCND1 (cyclin D1)
- ADRA1A (adrenoceptor alpha 1A)
- FN1 (fibronectin 1)
- SPATA6 (spermatogenesis associated 6)
- HSPH1 (heat shock protein family H (Hsp110) member 1)
- ERAP1 (endoplasmic reticulum aminopeptidase 1)
- NOX4 (NADPH oxidase 4)
- HADHA (hydroxyacyl-CoA dehydrogenase trifunctional multienzyme complex subunit alpha)
- ACTL8 (actin like 8)
- BNC2 (basonuclin zinc finger protein 2)
- MELK (maternal embryonic leucine zipper kinase)
- ATP1A1 (ATPase Na+/K+ transporting subunit alpha 1)
- RRP1B (ribosomal RNA processing 1B)
- IL16 (interleukin 16)
- DDB2 (damage specific DNA binding protein 2)
- AMZ2 (archaelysin family metallopeptidase 2)
- FBXO24 (F-box protein 24)
- LHX1 (LIM homeobox 1)
- PTK2B (protein tyrosine kinase 2 beta)
- PPP6R1 (protein phosphatase 6 regulatory subunit 1)
- CD93 (CD93 molecule)
- CCNF (cyclin F)
- CACYBP (calcyclin binding protein)
- NOL7 (nucleolar protein 7)
- HHEX (hematopoietically expressed homeobox)
- CBLL1 (Cbl proto-oncogene like 1)
- EP300 (EP300 lysine acetyltransferase)
- SASH3 (SAM and SH3 domain containing 3)
- PSMA7 (proteasome 20S subunit alpha 7)
- NOSIP (nitric oxide synthase interacting protein)
- NR3C1 (nuclear receptor subfamily 3 group C member 1)
- ASB4 (ankyrin repeat and SOCS box containing 4)
- AGRN (agrin)
- ALDOB (aldolase, fructose-bisphosphate B)
- TFDP1 (transcription factor Dp-1)
- CMAS (cytidine monophosphate N-acetylneuraminic acid synthetase)
- CALU (calumenin)
- BMP7 (bone morphogenetic protein 7)
- CLN3 (CLN3 lysosomal/endosomal transmembrane protein, battenin)
- CNPPD1 (cyclin Pas1/PHO80 domain containing 1)
- SYNGR3 (synaptogyrin 3)

Down-regulated or lower (34):
- ADRA2A (adrenoceptor alpha 2A)
- AMDHD2 (amidohydrolase domain containing 2)
- APOC1 (apolipoprotein C1)
- ARL6IP1 (ARL6 interacting reticulophagy regulator 1)
- ASAH1 (N-acylsphingosine amidohydrolase 1)
- ASS1 (argininosuccinate synthase 1)
- B4GALT7 (beta-1,4-galactosyltransferase 7)
- BCAR3 (BCAR3 adaptor protein, NSP family member)
- CALM1 (calmodulin 1)
- CARMIL1 (capping protein regulator and myosin 1 linker 1)
- CDC14B (cell division cycle 14B)
- CUL9 (cullin 9)
- ENPP1 (ectonucleotide pyrophosphatase/phosphodiesterase 1)
- FERMT2 (FERM domain containing kindlin 2)
- GAPDH (glyceraldehyde-3-phosphate dehydrogenase)
- HLA-DMA (major histocompatibility complex, class II, DM alpha)
- IMPDH1 (inosine monophosphate dehydrogenase 1)
- INTS9 (integrator complex subunit 9)
- JADE2 (jade family PHD finger 2)
- KLHL22 (kelch like family member 22)
- KLHL23 (kelch like family member 23)
- L1CAM (L1 cell adhesion molecule)
- L1TD1 (LINE1 type transposase domain containing 1)
- LOC100505650
- MYL9 (myosin light chain 9)
- PLSCR2 (phospholipid scramblase 2)
- PREPL (prolyl endopeptidase like)
- PRKCI (protein kinase C iota)
- RAB31 (RAB31, member RAS oncogene family)
- SLC29A1 (solute carrier family 29 member 1 (Augustine blood group))
- TACC2 (transforming acidic coiled-coil containing protein 2)
- YRDC (yrdC N6-threonylcarbamoyltransferase domain containing)
- ZWINT (ZW10 interacting kinetochore protein)
- ZXDB (zinc finger X-linked duplicated B)
